Set: LJI308_NCI-H2030
Species: Homo sapiens
Database: Harmonizome dataset Tahoe Therapeutics Tahoe 100M Perturbation Atlas
Description: LJI308 perturbation in NCI-H2030 cell line (Tahoe Therapeutics)
Set type: drug perturbation
Association: gene-drug perturbation associations by differential expression of gene following drug perturbation
Measurement: gene expression by RNA-seq

Increased expression (100):
- VIM (vimentin)
- AHNAK (AHNAK nucleoprotein)
- FTL (ferritin light chain)
- RPS4Y1 (ribosomal protein S4 Y-linked 1)
- KTN1 (kinectin 1)
- RPS12 (ribosomal protein S12)
- TPM3 (tropomyosin 3)
- FNDC3B (fibronectin type III domain containing 3B)
- HNRNPA2B1 (heterogeneous nuclear ribonucleoprotein A2/B1)
- PDE4D (phosphodiesterase 4D)
- MCL1 (MCL1 apoptosis regulator, BCL2 family member)
- ANKRD11 (ankyrin repeat domain 11)
- SCD (stearoyl-CoA desaturase)
- RPL4 (ribosomal protein L4)
- PLOD2 (procollagen-lysine,2-oxoglutarate 5-dioxygenase 2)
- PABPC1 (poly(A) binding protein cytoplasmic 1)
- NPM1 (nucleophosmin 1)
- CAVIN1 (caveolae associated protein 1)
- HSP90AB1 (heat shock protein 90 alpha family class B member 1)
- NAP1L1 (nucleosome assembly protein 1 like 1)
- ASPH (aspartate beta-hydroxylase)
- TPI1 (triosephosphate isomerase 1)
- SMOC1 (SPARC related modular calcium binding 1)
- GRAMD1B (GRAM domain containing 1B)
- DYNC1H1 (dynein cytoplasmic 1 heavy chain 1)
- UBASH3B (ubiquitin associated and SH3 domain containing B)
- PCBP2 (poly(rC) binding protein 2)
- EIF4A1 (eukaryotic translation initiation factor 4A1)
- LDHA (lactate dehydrogenase A)
- EIF1 (eukaryotic translation initiation factor 1)
- ENO1 (enolase 1)
- MYH9 (myosin heavy chain 9)
- RPS3 (ribosomal protein S3)
- FLNB (filamin B)
- APP (amyloid beta precursor protein)
- TRIO (trio Rho guanine nucleotide exchange factor)
- AKAP12 (A-kinase anchoring protein 12)
- CALR (calreticulin)
- MACF1 (microtubule actin crosslinking factor 1)
- KIF5B (kinesin family member 5B)
- SFTPA2 (surfactant protein A2)
- DDIT4 (DNA damage inducible transcript 4)
- HSP90B1 (heat shock protein 90 beta family member 1)
- ACTN1 (actinin alpha 1)
- IGFBP3 (insulin like growth factor binding protein 3)
- PTPRJ (protein tyrosine phosphatase receptor type J)
- PPP1R15A (protein phosphatase 1 regulatory subunit 15A)
- FMNL2 (formin like 2)
- YWHAZ (tyrosine 3-monooxygenase/tryptophan 5-monooxygenase activation protein zeta)
- NEGR1 (neuronal growth regulator 1)
- THSD4 (thrombospondin type 1 domain containing 4)
- NR4A2 (nuclear receptor subfamily 4 group A member 2)
- ITGB1 (integrin subunit beta 1)
- ZSWIM6 (zinc finger SWIM-type containing 6)
- MYOF (myoferlin)
- LPP (LIM domain containing preferred translocation partner in lipoma)
- S100A6 (S100 calcium binding protein A6)
- ACTR2 (actin related protein 2)
- ACTG1 (actin gamma 1)
- EXT1 (exostosin glycosyltransferase 1)
- RACK1 (receptor for activated C kinase 1)
- AP2B1 (adaptor related protein complex 2 subunit beta 1)
- SPTBN1 (spectrin beta, non-erythrocytic 1)
- TPM4 (tropomyosin 4)
- EIF3A (eukaryotic translation initiation factor 3 subunit A)
- DST (dystonin)
- RPL37A (ribosomal protein L37a)
- CCPG1 (cell cycle progression 1)
- MYL6 (myosin light chain 6)
- ELL2 (elongation factor for RNA polymerase II 2)
- PTMA (prothymosin alpha)
- HNRNPA1 (heterogeneous nuclear ribonucleoprotein A1)
- ERO1A (endoplasmic reticulum oxidoreductase 1 alpha)
- STC1 (stanniocalcin 1)
- JUN (Jun proto-oncogene, AP-1 transcription factor subunit)
- PGK1 (phosphoglycerate kinase 1)
- TOP2A (DNA topoisomerase II alpha)
- STAT3 (signal transducer and activator of transcription 3)
- LMNA (lamin A/C)
- NUCKS1 (nuclear casein kinase and cyclin dependent kinase substrate 1)
- RPL3 (ribosomal protein L3)
- TPD52 (tumor protein D52)
- ANGPTL4 (angiopoietin like 4)
- ABL2 (ABL proto-oncogene 2, non-receptor tyrosine kinase)
- SQSTM1 (sequestosome 1)
- IQGAP1 (IQ motif containing GTPase activating protein 1)
- SLC2A3 (solute carrier family 2 member 3)
- CALM1 (calmodulin 1)
- MUSK (muscle associated receptor tyrosine kinase)
- HNRNPU (heterogeneous nuclear ribonucleoprotein U)
- UBR5 (ubiquitin protein ligase E3 component n-recognin 5)
- RPL26 (ribosomal protein L26)
- CRIM1 (cysteine rich transmembrane BMP regulator 1)
- ZFAND3 (zinc finger AN1-type containing 3)
- RPL23 (ribosomal protein L23)
- APLP2 (amyloid beta precursor like protein 2)
- RPL7 (ribosomal protein L7)
- SOD2 (superoxide dismutase 2)
- RPL12 (ribosomal protein L12)
- HNRNPH3 (heterogeneous nuclear ribonucleoprotein H3)

Decreased expression (100):
MT2A HSP90AA1 ROBO2 WDR43 PM20D1 IGF2 CXCL8 MT1X RPL35A SLC38A2 DENND4A RPS23 MKLN1 FTH1 HERC4 SRGAP1 S100A10 SPRED2 PPP2R2A KCNQ5 MTHFD2L RPS15 ERBIN ATP5F1B MT1F
TFG GPBP1 EIF5B RCC1 MAP1LC3B SMAD2 CYP1B1 CXCL1 GPRC5A ACACA PIBF1 TRMT112 ANKRD12 GNAI1 NOP58 NLK RPL34 PPP1R10 CCNL1 ADNP USP15 RPS29 PHLDA1 DIDO1 NDUFB3
XRCC5 MAP7 DDX56 GLIS3 RHOA EIF3H NUP58 RPS5 TIPARP ARHGAP29 CCT4 ZBTB35 PCNX4 RPTOR WNT2B PAPOLA ZMYM4 INO80 RFFL NRG1 PDIA5 CA2 RPS25 PFN1 YTHDC1
NAV3 ZC3H15 CMSS1 LARP4B DHX15 WBP11 CITED2 TXNRD1 ILF2 ECT2 PPIL4 RPRD1B CEBPZ RPL28 GPATCH2L COX16 DYM THOC2 RFX3 NEK10 NSRP1 YLPM1 UHMK1 SPIRE1 COG5
